# OSTM1

Organism: Homo sapiens
Source: CM4AI KOLF21J CRISPRi Gene Perturbation Atlas, Harmonizome

Up-regulated genes (248):
ABCG5, ABRACL, ADAM2, ADGRA1, ADGRF5, AFAP1L2, AGAP6, AGXT2, AHNAK2, AKIP1, ALAS1, ANTXRL, ARID4B, ARRDC5, ASGR2, ATP13A4, ATP1A4, ATP2B3, B3GNT3, BBX, BDKRB1, C10orf105, C11orf87, C1QL2, C1QL4,
C2orf42, C8orf74, CA7, CABP4, CACNG2, CATSPERD, CCDC178, CCDC62, CCIN, CD53, CDC42SE1, CDH17, CEMP1, CFAP97, CHAD, CHIT1, CISH, CLCA1, CLDN5, CLEC1A, CNGB1, COL15A1, CPZ, CSGALNACT1, CSNK2A2IP,
CSNK2A3, CSRP3, CTRB1, CTSS, CYB561D1, CYP2C19, CYP2F1, DCAF4L1, DMRT1, DNAAF10, DNAH10, DND1, DRC1, EBF2, ECM1, EFCAB8, EGLN1, EGR2, EN2, ENTPD2, EPO, ERAP2, ERRFI1, F2, FABP9,
FAM240A, FDX1, FGL1, FOXN4, GALK2, GBX1, GC, GDF6, GH2, GHRH, GLOD5, GNLY, GNRHR, GOLGA6C, GOLGA8J, GPR150, GPRC5A, GREP1, GZMM, H3C13, HAT1, HIC1, HMGB4, HNF1A, HPD,
HPX, HSD3B7, HTR3B, ICA1L, IL5RA, IQCN, IRF5, IRF8, KCNG2, KCNJ9, KCTD9, KIF1C, KIF20A, KIF25, KIF4A, KIF4B, KIRREL2, KLK3, KLK6, KRT15, KRT17, KY, LCE7A, LEUTX, LGSN,
LMOD2, LOC107986837, LONRF3, LRRC31, LRRC63, LRRTM2, MAP2K7, MCAT, MEGF10, MEGF8, MEIG1, MFAP4, MINK1, MNX1, MROH2A, MYH13, MYOT, NAALADL1, NANOG, NBPF15, NELL1, NEURL3, NIM1K, NKX6-2, NPPA,
NWD1, OC90, OR2A14, OR51A7, OSGEPL1, OTOP2, P2RX3, PARVG, PCDHGA2, PDF, PDZD7, PEAR1, PGA5, PGM3, PHOSPHO2-KLHL23, PITX2, PJA2, PKD2L1, PLA2G1B, PLVAP, POPDC2, PPP1R3A, PRKAR2B, PRR15L, PRSS38,
PSG3, PSORS1C1, PTGER1, PTK6, RAG2, REN, RIIAD1, RIMBP2, RNF128, RNF8, RPEL1, SCNN1D, SERPINA10, SERPINE1, SERTM2, SFT2D1, SGSM1, SIDT1, SIRPG, SLC15A5, SLC28A1, SLC46A2, SLC4A1, SLC6A20, SLC6A4,
SLC6A5, SMAD6, SMIM10L2A, SMNDC1, SMPDL3B, SOX18, SOX7, SP6, SPAG8, SPATA3, SPATA31E1, SPATA31H1, SPATA46, SPATA9, SPDYE10, SPDYE6, SPMAP1, ST6GALNAC1, ST8SIA4, STPG3, SULT4A1, SUSD2, TAF8, TAFA5, TBX21,
TCF21, TFAP2A, TMEM120A, TMPRSS11A, TNFRSF18, TNNC1, UBE2B, UBE2T, ULBP1, USP54, VEGFD, VGLL2, VN1R2, VWA3B, WDR87, WEE2, WFDC13, XPNPEP2, YOD1, ZAN, ZBED6, ZFP92, ZNF202
